Organism: Rattus norvegicus
Source: Enrichr library DrugMatrix
Set type: genes differentially expressed in rat or human cells and tissues after a compound
Resource: https://ntp.niehs.nih.gov/drugmatrix/

Up-regulated or higher (308):
Abca8a, Acad8, Acads, Acadvl, Acox1, Acta1, Acta2, Actn2, Adh1c, Adra1b, Adra2b, Alas1, Alb, Aldh3a1, Alox15, Alpk3, Ankrd9, Anxa2, Anxa5, Aoc3, Ap2m1, Apoa1, Apoa2, Apoc1, Apoe,
Araf, Arhgap21, Arhgef7, Arid2, Atp5mc1, Atp5mc2, Atp5mf, Atp5pb, Atp5po, Baat, Bnip1, Bri3, Bsg, C1qa, C1qb, C1qbp, C1qc, Casq1, Cavin2, Cbx6, Ccdc80, Ccn2, Ccng1, Ccr5, Cd36,
Cd63, Cep85, Chd4, Chkb, Chst10, Ciapin1, Cisd3, Clic5, Clpp, Col4a5, Col6a1, Coq7, Cox5a, Cox6a2, Crat, Cryab, Csde1, Cspg4, Csrp3, Ctdsp1, Cuta, Cyp1a2, Cyp2c6, Cyp2e1, Cyp4b1,
Dennd5a, Depp1, Dot1l, Dram2, Dsp, Eci3, Eif2s1, Eif4a1, Eif4ebp1, Eln, Exosc4, Faap24, Fabp1, Fam111a, Fbln2, Fh, Fibin, Fkbp1a, Flna, Fmc1, Foxa3, Fth1, G0s2, Gatad2b, Gc,
Gda, Ghdc, Git1, Glmp, Glod5, Golga4, Gpc1, Gpx3, Grn, Gstm1, Gstp1, Gypc, Hmga2, Hp, Hspa8, Hspb6, Htra1, Ibsp, Id3, Idh3a, Idh3g, Igfbp3, Isca1, Isca2, Isyna1,
Itih3, Itm2c, Ivns1abp, Jam2, Jtb, Jun, Jup, Kansl2, Kat2b, Kcnk3, Kcnt1, Khk, Klc4, Pnp, Kmt2b, Lamtor1, Ldhb, Lmcd1, LOC100125365, Lrg1, Lrp1, Lrpprc, Map1a, Map2k5, Map4k2,
Mapk1, Mast4, Mbd3, Mcrip2, Mfn1, Mgp, Mgst1, Miga2, Mlycd, Mmrn2, Mrps5, Mtus1, Mybpc3, Myh11, Myh9, Myl3, Naxe, Ndrg4, Ndufs7, Nedd4, Nfyc, Nisch, Nlgn2, Nnt, Npc2,
Npy, Nrbp2, Numa1, Obscn, Orm1, Oxa1l, Pabir1, Pcyt1a, Pdk1, Pdlim3, Penk, Pgam1, Phlda3, Phldb1, Pip5k1c, Pitpnm1, Pkp2, Plat, Plec, Pln, Plxnb1, Pnpla2, Poglut3, Popdc2, Ppif,
Ppm1a, Ppm1f, Ppp1cb, Ppp1cc, Ppp1r18, Ppp1r3c, Ppp2ca, Ppp2r1b, Ppp3r1, Prdx1, Prdx2, Prodh1, Prph, Psmb3, Psmb7, Psmc4, Psmc5, Psmd11, Psmd3, Psme1, Ptp4a3, Pts, Pttg1ip, Rab11fip5, Rack1,
Rai14, Ramp2, Rasl10b, RGD1561181, Rheb, Rpl10, Rpl29, Rpl39, Rpl6, Rps15, Rps17, Rps3a, Rrad, Rtn2, S100a1, S100a4, Sae1, Samm50, Schip1, Scn7a, Sec31a, Selenop, Septin2, Serpina3c, Serpina3n,
Serping1, Sert1, Sfrp2, Sgta, Shank3, Slain2, Slc12a7, Slc16a1, Slc25a20, Slc25a3, Slc25a4, Slc38a2, Slc4a3, Slc6a8, Sln, Slpi, Smad5, Sorbs1, Sparc, Spp2, Sptbn1, Src, Srsf5, Stmp1, Sult1a1,
Sult1e1, Sycn, Tgm2, Tle5, Tln1, Tmem134, Tmem14c, Tmem184b, Tmem41a, Tmem50a, Tmem82, Tnnt2, Tns1, Tpm1, Tpsb2, Tpt1, Trak2, Trim72, Tst, Ubr4, Ucp2, Urgcp, Use1, Uso1, Vegfb,
Vim, Vps29, Vps51, Wbp2, Xirp1, Ypel3, Ywhag, Zfp219

Down-regulated or lower (291):
Acaa2, Acat1, Acot13, Actr10, Adora3, Adprhl1, Auh, Akt1, Aldh6a1, Alkbh3, Amfr, Anapc5, Ankmy2, Ankrd10, Ankrd13c, Anp32a, Anp32e, Ap1s2, Apln, Arf4, Arl2bp, Arl6ip5, Atp2b1, Atp5f1a, Atp5f1c,
Atp5mc3, Babam2, Bckdhb, Bfar, Bhlhe41, Bola3, Bpnt1, Brox, Btbd1, Btf3, Bud31, Bzw2, Calm2, Calm3, Casq2, Cav1, Cavin1, Cavin3, Ccdc141, Ccnd2, Ccz1, Cd74, Cdc42, Cdc50a, Cdv3l1,
Cfap20, Chordc1, Churc1, Ciao2b, Cisd1, Ckm, Clpx, Copb2, Cops9, Cox10, Cox14, Cox7a2l, Cox7b, Cox8b, Cpd, Cpne3, Cs, Ctnnal1, Cul3, Cxxc5, Cycs, Ddx50, Ddx6, Dhrs11, Dlat,
Dnpep, Doc2g, Dusp2, Dusp3, Dusp7, Dync1i2, Dyrk2, Echdc2, Eef1b2, Eef2, Efnb3, Egln1, Eif5, Emc2, Esd, Etfb, Fam162a, Fblim1, Fhl1, Fhl2, Fundc1, Gbe1, Glul, Gnpat, Gpha2,
Gtf2h5, Hadh, Hadhb, Hbs1l, Hibadh, Hmgn1, Hnrnpk, Hprt1, Hsbp1, Hspa5, Hspb8, Hspe1, Igfbp5, Ikzf5, Immt, Inpp5a, Ip6k1, Irf2bpl, Kcna2, Kgd4, Klf4, Klf9, Lage3, Laptm4b, Ldb3,
Ldhal1, Lman1, Lmod2, LOC685548, LOC690109, Ltap1, Lum, Macrod1, Mdh1, Mdh2, Med1, Mef2a, Memo1, Mfn2, Mgat3, Micos10, Mlip, Mpc1, Mrfap1, Mrpl16, Mrpl21, Mrpl27, Mrpl28, Mrpl30, Mrpl4,
Mrpl41, Mrpl42, Mrpl45, Mrpl53, Mrps12, Mrps16, Mrps23, Mrps30, Mrps33, Mrps35, Mrps7, Mtx2, Mxd4, Myadm, Nae1, Nap1l4, Napa, Ndufa3, Ndufa5, Ndufb11, Ndufb5, Ndufb7, Ndufv2, Nme2, Nrep,
Nudt4, Pacc1, Palm2akap2, Park7, Pcbp1, Pdp1, Pecr, Perp, Pfdn5, Pgk1, Phb2, Pitpnb, Pkig, Plpp3, Plpp7, Pmpca, Pole4, Ppa1, Ppargc1a, Ppp2cb, Psma4, Ptgr2, Ptpn11, Qki, Rab6a,
Raly, Rbm18, Rbm8a, Rgs5, Rhot1, Rnpep, Rpl23, Rpp14, Rps19, Rps20, Rps6, Rps8, Rrp7a, Rtl8a, S100a16, Scn4a, Sdcbp, Sdhb, Sdhd, Secisbp2l, Selenof, Selenoh, Serbp1, Serf2, Serpinh1,
Sertad2, Sh3bgr, Smap2, Snrnp27, Snw1, Snx5, Sod2, Spink8, Spop, St3gal6, Stat3, Stmn1, Sub1, Suclg1, Swi5, Sypl1, Tacr1, Tagln2, Tbca, Tcea3, Tceal8, Tcp1, Tfrc, Timm10, Timm21,
Tln2, Tmem11, Tmem147, Tmem38a, Tmem50b, Tmod3, Tnfsf12, Tnni3, Tnni3k, Tpm4, Tppp3, Trappc13, Tsc22d4, Tsen34, Tspan12, Tspan3, Tubb4b, Tubb5, Txlnb, Txn1, Uba2, Ube2b, Ube2g1, Ube2j2, Ubl3,
Ugp2, Uqcrc2, Usp28, Vdac2, Vdac3, Vegfa, Vmp1, Vps25, Wdr1, Wls, Ybx3, Ywhah, Zc3h15-ps3, Zfand6, Zfp330, Zfp638

Gene list: Carvedilol-2000 mg/kg in Corn Oil-Rat-Heart-1d
